Organism: Homo sapiens
Source: Harmonizome dataset Tahoe Therapeutics Tahoe 100M Perturbation Atlas
Set type: drug perturbation
Association: gene-drug perturbation associations by differential expression of gene following drug perturbation
Measurement: gene expression by RNA-seq

Increased expression (100):
- HSP90AA1 (heat shock protein 90 alpha family class A member 1)
- HSP90B1 (heat shock protein 90 beta family member 1)
- PITPNC1 (phosphatidylinositol transfer protein cytoplasmic 1)
- SAMD4A (sterile alpha motif domain containing 4A)
- TXNRD1 (thioredoxin reductase 1)
- ATOSA (atos homolog A)
- EGFR (epidermal growth factor receptor)
- SEMA3C (semaphorin 3C)
- LMO7 (LIM domain 7)
- CEACAM5 (CEA cell adhesion molecule 5)
- RPL26 (ribosomal protein L26)
- NALF1 (NALCN channel auxiliary factor 1)
- ADAMTS6 (ADAM metallopeptidase with thrombospondin type 1 motif 6)
- FN1 (fibronectin 1)
- CD55 (CD55 molecule (Cromer blood group))
- CLTC (clathrin heavy chain)
- HECTD1 (HECT domain E3 ubiquitin protein ligase 1)
- BACE2 (beta-secretase 2)
- PDE4D (phosphodiesterase 4D)
- CEACAM6 (CEA cell adhesion molecule 6)
- UBE2H (ubiquitin conjugating enzyme E2 H)
- RABGAP1L (RAB GTPase activating protein 1 like)
- FBXO11 (F-box protein 11)
- MYO10 (myosin X)
- PICALM (phosphatidylinositol binding clathrin assembly protein)
- ABHD17C (abhydrolase domain containing 17C, depalmitoylase)
- MMP1 (matrix metallopeptidase 1)
- LAMB3 (laminin subunit beta 3)
- DOCK5 (dedicator of cytokinesis 5)
- SQSTM1 (sequestosome 1)
- MTUS1 (microtubule associated scaffold protein 1)
- RACK1 (receptor for activated C kinase 1)
- ITGA2 (integrin subunit alpha 2)
- LOXL2 (lysyl oxidase like 2)
- LIMCH1 (LIM and calponin homology domains 1)
- BASP1 (brain abundant membrane attached signal protein 1)
- RAB7A (RAB7A, member RAS oncogene family)
- RAI14 (retinoic acid induced 14)
- KATNBL1 (katanin regulatory subunit B1 like 1)
- CAMTA1 (calmodulin binding transcription activator 1)
- SERPINE1 (serpin family E member 1)
- DSCAM (DS cell adhesion molecule)
- ZFR (zinc finger RNA binding protein)
- OSMR (oncostatin M receptor)
- APLP2 (amyloid beta precursor like protein 2)
- ANKRD12 (ankyrin repeat domain 12)
- RALA (RAS like proto-oncogene A)
- ANKRD11 (ankyrin repeat domain 11)
- ITPR1 (inositol 1,4,5-trisphosphate receptor type 1)
- MYOF (myoferlin)
- CNOT2 (CCR4-NOT transcription complex subunit 2)
- TRIO (trio Rho guanine nucleotide exchange factor)
- ATP2C2 (ATPase secretory pathway Ca2+ transporting 2)
- VCL (vinculin)
- PDLIM5 (PDZ and LIM domain 5)
- VGF (VGF nerve growth factor inducible)
- PATJ (PATJ crumbs cell polarity complex component)
- AK1 (adenylate kinase 1)
- ERBIN (erbb2 interacting protein)
- ZFAND3 (zinc finger AN1-type containing 3)
- MON2 (MON2 regulator of endosome-to-Golgi trafficking)
- MMAB (metabolism of cobalamin associated B)
- MED13 (mediator complex subunit 13)
- HNRNPA2B1 (heterogeneous nuclear ribonucleoprotein A2/B1)
- LPP (LIM domain containing preferred translocation partner in lipoma)
- TM4SF1 (transmembrane 4 L six family member 1)
- HPCAL1 (hippocalcin like 1)
- RPS8 (ribosomal protein S8)
- PLEC (plectin)
- HERC4 (HECT and RLD domain containing E3 ubiquitin protein ligase 4)
- ATF6 (activating transcription factor 6)
- TRPM7 (transient receptor potential cation channel subfamily M member 7)
- AKAP12 (A-kinase anchoring protein 12)
- ZMYND8 (zinc finger MYND-type containing 8)
- AGFG1 (ArfGAP with FG repeats 1)
- SMYD3 (SET and MYND domain containing 3)
- SMG1 (SMG1 nonsense mediated mRNA decay associated PI3K related kinase)
- AGAP1 (ArfGAP with GTPase domain, ankyrin repeat and PH domain 1)
- MACF1 (microtubule actin crosslinking factor 1)
- NABP1 (nucleic acid binding protein 1)
- SOX4 (SRY-box transcription factor 4)
- COL6A3 (collagen type VI alpha 3 chain)
- ARIH1 (ariadne RBR E3 ubiquitin protein ligase 1)
- ELF2 (E74 like ETS transcription factor 2)
- KRT17 (keratin 17)
- COPB1 (coat protein complex I subunit beta 1)
- HMGA2 (high mobility group AT-hook 2)
- ASPH (aspartate beta-hydroxylase)
- TBC1D22A (TBC1 domain family member 22A)
- NUFIP2 (nuclear FMR1 interacting protein 2)
- BRIP1 (BRCA1 interacting DNA helicase 1)
- ZBTB20 (zinc finger and BTB domain containing 20)
- JAK1 (Janus kinase 1)
- BZW1 (basic leucine zipper and W2 domains 1)
- SFTPA2 (surfactant protein A2)
- LDHB (lactate dehydrogenase B)
- DOCK1 (dedicator of cytokinesis 1)
- USP34 (ubiquitin specific peptidase 34)
- CCNL1 (cyclin L1)
- PDE3A (phosphodiesterase 3A)

Decreased expression (100):
GAPDH PABPC1 NDRG1 PTMA NAMPT CD109 REV3L ZC3HAV1 BHLHE40 EPS8 B2M HSPA5 SPARC NEDD4L BTAF1 MAP4K4 MDM2 HELZ ENO1 TPR PGK1 POTEF RNF145 ZFP36L1 TMSB10
RPS15 GBE1 USP3 ADAM17 SPAG9 NFAT5 FMN1 RPL21 RICTOR FNDC3B VIM ATP11B CAPZA1 SERPINE2 SEC31A UBA6 TFG RYBP KMT2E PPP2R2A PHIP EZR RAB5A MBNL1 YAP1
HBP1 FAM162A RCOR1 SETD5 GOLGA4 YEATS2 ARPC2 S100A6 RNF24 FUS PUM1 NKTR COG5 RPS19 UBE2B LMNA S100A10 EEF2 RLF ROCK1 SEPTIN7 SREK1 KDM3A CCNI MYO6
AFDN TAX1BP1 RB1CC1 GPRC5A NF1 NFKBIZ HILPDA PARP14 FOXO3 YBX3 UBE2G1 PTPRJ CELF1 ARHGAP12 SCAF11 NBAS PCBP2 SRPK2 RBPJ GSK3B PFKFB4 RABGEF1 LRRFIP1 MARCHF6 PAPOLA

Set: Sunitinib_NCI-H2122
Sunitinib perturbation in NCI-H2122 cell line (Tahoe Therapeutics)
